Screen: Increased/decreased resistance to virus in Vero-E6|VERO C1008, Virus:  Influenza A virus (IAV: Orthomyxovirus A/WSN/1933)
Species: Chlorocebus sabaeus
Database: BioGRID ORCS
Description: A custom mini-pool library was used that targeted 1,331 SARS-CoV-2 interactome proteins to screen for factors that impact virus-induced cell death. The viral screen identified genes that confer resistance (pro-viral) or sensitization (anti-viral) when targeted by sgRNAs. These are indicated by a positive Z-score for enrichment (pro-viral genes knocked out) or depletion (anti-viral genes knocked out), respectively, with a conservative significance threshold of  FDR =< 0.001.
Cells: Vero-E6|VERO C1008 (African green monkey kidney cell line)
Setup: Virus Exposure, 7 Days, Virus:  Influenza A virus (IAV: Orthomyxovirus A/WSN/1933)
Phenotype: response to virus
Library: CRISPRn Targeted Library (Flynn, 2021) (CRISPRn, knockout, Cas9)
Format: Pool, positive and negative selection
Genes scored: 1345
Analysis: Delta Z scores
Hit criterion: Score.1 (Z-score) < 0.0 AND Score.2 (FDR) <= 0.001 OR Score.1 (Z-score) > 0.0 AND Score.2 (FDR) <= 0.001
Study: Flynn RA (2021), PMID 33743211

Hits (346):
NF2, QKI, RAB2A, CCDC47, GANAB, POF1B, RPS6KA3, ANP32B, 103222872, VDAC2, HUNK, CELF1, BZW1, RBFOX2, CRKL, PGAM4, SULT2B1, ERMP1, HTATIP2, ACTA1, MMAB, MRPL38, PGM1, RUVBL2, CDK2,
TFAM, MYH9, WARS1, HSPA4, AASDHPPT, LUC7L3, FARS2, EIF3H, RBM14, SNRPA, DHX9, INF2, TPM2, LSG1, EIF3F, ACTR1A, NUFIP2, PKN2, EPRS1, GFPT1, CPNE3, NES, MRPS30, RRM1, HNRNPA3,
RAB14, SOAT1, ALDOC, RPS19, GDI1, ADSL, NXF1, PSMD12, SRSF5, TACO1, ATP2A2, LGALS3, PABPC1, SMC4, LSM12, MTIF2, RPL6, SUMO2, RPL9, GSPT1, SAP18, KPNA2, TRMU, PHB2, USP5,
NAP1L1, METAP1, HIBCH, MTREX, RBBP4, COPZ1, SEPTIN10, RPL13A, AGR2, VARS1, SFN, RPL11, PSMB1, H3C15, FUBP1, EEF1E1, EIF3E, DDX6, HSPH1, GIGYF2, COQ5, DDRGK1, TIA1, NUDC, TARS2,
XRN2, MTOR, YBX1, FBL, DRG1, TMEM109, SF3B3, SYMPK, LARP1, NRAP, C11orf54, SNRPB2, PSMD6, ATG3, TUBA1B, RPL21, RPS9, PRDX1, EIF4A3, IPO5, RAB7A, G6PD, LDHA, CFL1, ELAVL1,
UBE2N, LIAS, HSD17B10, LUC7L2, UBE2K, LOC103242384, MRPS9, PSME3, H1-2, KRT18, NCBP1, SUGP2, PSMB3, DYNC1H1, UGP2, CLTC, RPL26, CTPS1, RAN, SEC22B, TRMT10C, FEN1, ECHDC3, ARPC4, UBE2M,
NSUN4, LOC103228813, PARP1, DHX15, MIPEP, EIF5, CAPNS1, PPIA, UBA5, OLA1, MATR3, SF3A1, PPP6C, VCP, BCLAF1, TUBA1A, RPS17, SRP72, RPS16, SMARCA5, RPL18, RPL28, PTCD3, RUVBL1, PSMA3,
PCM1, CPSF4, ABCE1, BAZ1A, PCNA, PRP4K, CCT7, SBDS, SEC24C, CA3, ZFR, SMU1, PAPOLA, SNX5, DAZAP1, RPS3, HNRNPH1, MRTO4, KRT8, RPS8, UHRF1, SRSF7, NAA15, PPP4C, SF1,
DDX47, MYBPC2, SET, CPSF7, C1QBP, PHB1, RPLP0, GLRX5, MCM3, TOP1, PSMC4, PDCD6, ARCN1, CRNKL1, COASY, HMGB2, DDX39B, RPS28, RPL27A, PSMA4, SRBD1, TAGLN2, PSMC1, U2AF2, HNRNPA1,
EIF3G, RPL30, PDIA4, ALB, GRSF1, DNAJC9, SQSTM1, LOC103231469, PSMD14, HNRNPUL1, MAT2A, EIF4B, PRKAR2A, TIPRL, RBM25, PNO1, EIF5A, SNRPE, BUB3, RPL36A, MCM4, RBM4, WDR1, UMPS, RPL24,
DDX18, PCBP2, SUGT1, NLE1, LSM14A, YTHDC1, DDX3X, SARS2, CSTF2, PRKDC, SNRPD1, NUDT21, CSNK2A1, RPL37A, PSMC3, LONP1, RPL15, PAPSS1, THOC2, PSMA7, NARS1, PAICS, YWHAZ, CAP1, CSTF3,
GPKOW, HNRNPK, HBS1L, STRAP, SAFB2, CAD, U2SURP, FARSB, LOC103230584, EIF3I, ATIC, DYNLL1, SPTLC1, DHX30, EEF2, SF3B1, UBA1, DDX21, GMPS, OTUB1, DTYMK, EIF3B, HNRNPM, CSE1L, UBA2,
PPP2R1A, RACK1, COPG1, SRSF1, CDK6, CMPK1, RPS4X, COPA, RPL10A, PELO, EFTUD2, RPS15, XPO1, RPL14, CAND1, DNLZ, DDX5, EWSR1, TCP1, DCTN2, CHMP4B, EIF3L, SNRPD3, YTHDF2, DUT,
PPP2CA, SLC25A1, EIF2S3, CCT3, RPS25, HARS2, SNRPD2, SNRPA1, EIF2S1, PKM, TBCB, VPS35, SMC2, SF3B4, ARIH2, DLST, NPEPPS, CCT2, DDOST, DDX42, EIF6
